Organism: Homo sapiens
Source: Enrichr library Disease Perturbations from GEO
Set type: genes differentially expressed in disease samples or models against controls
Resource: http://www.ncbi.nlm.nih.gov/geo/

Up-regulated or higher (345):
PLPPR4, CIBAR2, KRT73, SUGT1P3, SMN2, FKTN, CYP26B1, SPIN4, EBF2, IMPG1, DKFZP547L112, DSG4, C11orf97, LOC285389, TFEC, CYP3A4, IL36RN, TMEFF1, RNF182, LPAL2, ELOVL2, SPACA7, RNF150, ST3GAL6-AS1, CLDN19,
LOC100507468, SULT1C2, PCDHB10, OR3A1, OMD, CLRN3, LOC440416, CRYGB, RPS4Y2, SERPINA11, CHURC1, IL23R, NKX6-2, C18orf15, GRIA4, PADI1, PCDHGA9, MAS1, WWC2-AS2, SLC18A2, ADAM29, OR4C1P, LINC03040, WFDC12, ZNF442,
PPP1R2C, TBC1D22A-AS1, MIR4453HG, ZNF33B, OCLN, IL7, GALNT15, LOC100127972, ST8SIA6-AS1, IL12A, GUCY1B1, ZNF28, GLRB, PHF12, CLHC1, CXXC4, LOC100289045, SKINT1L, LOC100129620, CTXND1, PCDHB15, LOC100507521, FLJ42393, HES5, GJB5,
LMO3, CTTNBP2NL, CTXN3, MLNR, CXCL10, AICDA, ADAM30, PCDH8, STAP1, LOC100506634, ERVV-1, MMP26, DNASE2B, MIR600HG, RBM11, LINC00621, SORCS3, NOS1AP, FAM120A2P, ANO5, CENPK, PRNT, LACRT, SCNN1A, SCP2D1-AS1,
TTC39A, SLCO6A1, ESPN, LRRC4C, SYT1, OCLM, SNORC, DPPA2, CDK15, PPARGC1A, OR1Q1, PRSS35, TEX29, LRRC9, CYP11B2, THAP9-AS1, GLRA4, TRAPPC3L, FMR1NB, TRPC5OS, ALLC, RPS4Y1, UBN2, CYLC1, CERS3,
LOC645321, EPHA6, TAFA3, ZNF583, NTSR2, WNT7A, FRMD7, WWC1, LOC100291666, SH3D19, CMAHP, ZNF730, SLC1A2, LOC100506317, ENTHD1, DAOA-AS1, EREG, ACTRT1, PRDM12, ZNF529-AS1, PAGE2B, MISO1, WNT3A, ETDB, SP7,
WFDC11, ARHGAP28, VWC2L, ZMAT1, SLCO2A1, LOC441178, TTTY11, RLN2, CKMT2-AS1, PDK4, LEMD1, LOC100287221, CABS1, DSCR10, CAMK2B, STEAP2, LOC100131840, MLN, DPF1, SGPP2, PNLDC1, SF3B4, FAM227B, SFTA3, SPINK4,
TOGARAM1, SLITRK2, DLGAP2, UNC5D, MYSM1, ATP4B, CCDC70, ZFP57, ZNF415, KRTAP3-2, ITGA8, CRH, NFXL1, LOC100507557, FGB, PZP, KRTAP7-1, NXN, FZD8, COL6A6, STYK1, LINC00269, LOC100131938, LOC149351, MAPK10,
SERAC1, DDX3Y, SHISA3, KDM5D, LOC643659, SLC26A4, TSKS, PCDHA11, PHF21B, LINC00526, LOC286382, ADGRD1, CCT6B, FAM216B, SCN3A, LINC00309, ALPK2, FBP2, RXRG, RAP2C-AS1, FAM163A, PTPN13, LYZL4, PP13439, CDHR4,
LINC00475, PKNOX2, PPM1L, OK/SW-CL.36, C5orf47, LHX3, CSN3, ANKRD1, LOC100131860, LOC255177, HS3ST3A1, CA10, PIP5K1P1, LOC375196, TAFA1, CS, AKAP5, SESN1, LRRN3, MGC2889, SOX14, DSC3, GRK7, LOC100132661, TMEM225,
TMEM176B, LOC100506098, LIPE-AS1, ABCD2, LOC400943, GSC2, POSTN, CYB5R5, CAVIN2, SPRN, HHLA2, CAPN9, POU4F1, DEFA5, LOC100422737, ENTPD8, CPNE4, VAMP1, EPCAM, HS3ST2, SYBU, VMO1, CNOT9, DNAAF1, C11orf52,
GSDMC, SLN, VWA3B, LOC100130193, RGS1, BTBD8, WNT16, NLRP7, ZNF484, ZNF19, FLJ34521, KRABD1, SCIN, POU3F2, ZNF610, TXLNGY, SEC14L5, DMBT1, KDM4D, PCDHAC1, SLC38A11, SYNDIG1L, SLC4A10, DCC, PKD1L3,
A4GALT, UGT2B17, MAP1LC3C, INSL6, CCDC80, TCF21, KIF25-AS1, PIK3C2A, MBL2, IGSF10, WDR87, IFNW1, EDIL3, SDC2, CCDC184, HPD, ASB14, ADGRE4P, USP27X-DT, RYR2, KIAA1755, NEGR1, LGALS13, KPNA5, ATP12A,
SPMIP3, PIK3C2G, LIPH, ENPEP, PAGE1, MYH2, CERNA1, DBH, NAPB, MTNR1A, RBAK, RASSF8-AS1, CLECL1, PEG3, CWH43, HBG1, OLFM3, IGSF11-AS1, CMYA5, DCDC1

Down-regulated or lower (255):
ABCA12 ABCB11 ABRA ACSS3 ACTL7B ADAMTS19 ADGRE3 AGAP2-AS1 AKR1E2 ANGPTL3 ANGPTL7 ANHX ANKRD24 AP3B2 AQP7P1 ARMH4 ASB12 ASZ1 BATF2 BNC1 C1orf210 C1QTNF5 C1QTNF9 CABP2 CADM2
CAGE1 CAMKV CBLN4 CCDC110 CCDC148 CCDC68 CDH11 CDH16 CDX2 CEACAM8 CELF3 CFAP300 CHP2 CHSY3 CLDN14 CNRIP1 CNTFR CPA6 CRTAC1 CSH2 CSPG4P5 CT45A1 CTCFL CTSZ CYP39A1
DAND5 DCTN1-AS1 DDAH1 DEFA1B DEFA4 DMGDH DMRTA1 DMRTC2 DNAAF11 DNAJB7 DTHD1 EPX ERVMER34-1 ESRRG ETV7 EVA1A FABP2 FABP4 FAM151A FAM217A FAM238B FAM3B FAM81A FAT1 FATE1
FLJ36848 FLJ37201 FLJ40453 FLJ40536 FLJ40712 FMOD FOLH1B GINS1 GLYATL1 GNAO1-AS1 GNLY GRHL2 GRIN2B GUSBP10 H1-6 HDC HLA-DQA2 HOTTIP HOXC12 HOXC4 HOXD1 HSP90AB6P HSPA4L HSPB3 HTR2A
HTR2C IBSP IFI27 IFI44L IFIT3 IFNE IL18RAP IL25 INSL5 ISL1 KAAG1 KCNF1 KIAA0087 KLF15 KLHDC9 KLRF2 KRT33B KRT75 LAMP3 LDHAL6A LGALS16 LHX4 LINC00578 LINC00905 LINC00977
LINC01005 LINC01186 LINC01191 LINC01346 LINC01506 LINC01548 LINC02914 LOC100126784 LOC100128176 LOC100130370 LOC100132593 LOC100134317 LOC100505912 LOC100506175 LOC100507377 LOC101926892 LOC101927305 LOC101927446 LOC145837 LOC283454 LOC284072 LOC284344 LOC339059 LOC401433 LOC403312
LOC414300 LOC441052 LOC642620 LOC643549 LOC728637 LPAR4 LRP1B LY6G6E LYPD8 LYSMD1 MAL2 MAP3K15 MCHR1 MDGA1 METTL27 MIPOL1 MISFA MIXL1 MPDZ MPP4 MS4A2 MUC22 MYRIP NBPF22P NHERF4
NODAL NOXRED1 OR2A14 OR4C46 OSR1 PAK5 PBK PCDHAC2 PDRG1 PGCKA1 PHLDB1 PLA2G10 PLCXD3 PLEKHG7 PM20D1 PPP1R14C PPP1R2P1 PPP1R9A PRG4 PRICKLE2 PRKG2 PROK2 PSG9 PTH2R RAMP2
RANBP17 RARB RASSF9 RESP18 RIPPLY1 RNASE2 RNASE3 RSAD2 SATB2 SHCBP1L SLC22A8 SLC25A48 SLC26A8 SLC44A5 SLC51B SLED1 SLITRK5 SMR3B SORCS2 SOX9-AS1 SPATA31H1 SRD5A2 STATH STK4-DT SULT1E1
SYCE1 TARID TBC1D3B TEAD2 TEKTL1 TEX46 TIAM2 TMC1 TMEM161B-DT TMEM255A TMSB15A TNK2-AS1 TNMD TPTE2 TRH TRIM54 TSPAN16 TTC29 USH1G VCAM1 WNT5A WSCD1 XKR4 ZNF233 ZNF350-AS1
ZNF423 ZNF483 ZNF521 ZNF812P ZP4

Gene set: psoriasis DOID-8893 human GSE61281 sample 697
Study: GSE61281
